Organism: Homo sapiens
Source: PTMsigDB
Category: sites that change under a drug in P100 assays

Proteins with sites that go up (61):
- PABIR2 (PABIR family member 2): S119 up; S50 up
- PPP1R35 (protein phosphatase 1 regulatory subunit 35): S52 up
- ZFP36 (ZFP36 zinc finger CCCH-type): S186 up
- EPS8 (EGFR pathway substrate 8, signaling adaptor): S659 up
- SMG7 (SMG7 nonsense mediated mRNA decay factor): S781 up
- THRAP3 (thyroid hormone receptor associated protein 3): S248 up
- IRF2BP2 (interferon regulatory factor 2 binding protein 2): S240 up
- TK1 (thymidine kinase 1): S13 up
- RBM15B (RNA binding motif protein 15B): S562 up
- TJP1 (tight junction protein 1): S1579 up
- CTTN (cortactin): T401 up
- CDCA2 (cell division cycle associated 2): S591 up
- PRP4K (pre-mRNA processing factor kinase PRP4K): Y849 up
- NPM1 (nucleophosmin 1): T199 up
- TP53BP1 (tumor protein p53 binding protein 1): T1672 up
- FLNA (filamin A): S1084 up
- NR4A1 (nuclear receptor subfamily 4 group A member 1): S351 up
- AKAP12 (A-kinase anchoring protein 12): S514 up
- SENP6 (SUMO specific peptidase 6): S221 up
- MINDY4 (MINDY lysine 48 deubiquitinase 4): S352 up
- ZNF638 (zinc finger protein 638): S605 up
- ZCCHC24 (zinc finger CCHC-type containing 24): S65 up
- LARP1 (La ribonucleoprotein 1, translational regulator): S548 up
- GPS1 (G protein pathway suppressor 1): S474 up
- BCLAF1 (BCL2 associated transcription factor 1): S268 up
- CFDP1 (chromatin remodeling protein CFDP1): S250 up
- GLI2 (GLI family zinc finger 2): S970 up
- SF3B1 (splicing factor 3b subunit 1): T227 up
- MAGED2 (MAGE family member D2): S206 up
- DUT (deoxyuridine triphosphatase): S4 up
- HSPB1 (heat shock protein family B (small) member 1): S78 up
- SLC9A1 (solute carrier family 9 member A1): S693 up
- GAPVD1 (GTPase activating protein and VPS9 domains 1): S466 up
- STK10 (serine/threonine kinase 10): T952 up
- CACTIN (cactin, spliceosome C complex subunit): S73 up
- H1-10 (H1.10 linker histone): S31 up
- PUM1 (pumilio RNA binding family member 1): S209 up
- TOM1L2 (target of myb1 like 2 membrane trafficking protein): S479 up
- LENG1 (leukocyte receptor cluster member 1): S59 up
- CNOT12 (CCR4-NOT transcription complex subunit 12): S672 up
- MBD3 (methyl-CpG binding domain protein 3): S56 up
- C8orf33 (chromosome 8 open reading frame 33): T19 up
- NCOA3 (nuclear receptor coactivator 3): S857 up
- NCAPD2 (non-SMC condensin I complex subunit D2): S1315 up
- GORASP2 (golgi reassembly stacking protein 2): T222 up
- EHD2 (EH domain containing 2): S468 up
- RSL1D1 (ribosomal L1 domain containing 1): S361 up
- EDC4 (enhancer of mRNA decapping 4): S729 up
- AHNAK (AHNAK nucleoprotein): S5830 up; T5824 up
- TANC2 (tetratricopeptide repeat, ankyrin repeat and coiled-coil containing 2): S5 up
- LDB1 (LIM domain binding 1): S302 up
- JPT1 (Jupiter microtubule associated homolog 1): S31 up
- DPYSL2 (dihydropyrimidinase like 2): S522 up
- SCAF1 (SR-related CTD associated factor 1): S612 up; S614 up
- EPB41L5 (erythrocyte membrane protein band 4.1 like 5): S348 up
- PIGK (phosphatidylinositol glycan anchor biosynthesis class K): S142 up
- SRRM1 (serine and arginine repetitive matrix 1): S628 up
- RAP1GAP2 (RAP1 GTPase activating protein 2): S507 up
- SIPA1L1 (signal induced proliferation associated 1 like 1): S1127 up
- SRSF11 (serine and arginine rich splicing factor 11): S207 up
- MFAP1 (microfibril associated protein 1): S116 up

Proteins with sites that go down (50):
- ADAR (adenosine deaminase RNA specific): S825 down
- AHNAK2 (AHNAK nucleoprotein 2): S1112 down
- AHSG (alpha 2-HS glycoprotein): S138 down
- ALS2 (alsin Rho guanine nucleotide exchange factor ALS2): S1335 down
- ASAP1 (ArfGAP with SH3 domain, ankyrin repeat and PH domain 1): S1027 down
- ATRX (ATRX chromatin remodeler): S1527 down
- BAG6 (BAG cochaperone 6): S973 down
- CAP1 (cyclase associated actin cytoskeleton regulatory protein 1): S308 down
- CCDC137 (coiled-coil domain containing 137): S19 down
- CCDC8 (coiled-coil domain containing 8 subunit of 3M complex): S142 down
- CEP170 (centrosomal protein 170): S446 down
- CRTC3 (CREB regulated transcription coactivator 3): S62 down
- DDX18 (DEAD-box helicase 18): S86 down
- DDX46 (DEAD-box helicase 46): S804 down
- DLG5 (discs large MAGUK scaffold protein 5): S1000 down
- DNMT1 (DNA methyltransferase 1): S1105 down
- DOCK7 (dedicator of cytokinesis 7): S929 down
- DPYSL3 (dihydropyrimidinase like 3): T509 down
- ENAH (ENAH actin regulator): S508 down
- EPB41L3 (erythrocyte membrane protein band 4.1 like 3): S99 down
- FOSL2 (FOS like 2, AP-1 transcription factor subunit): S200 down
- HNRNPA2B1 (heterogeneous nuclear ribonucleoprotein A2/B1): S201 down
- HNRNPA3 (heterogeneous nuclear ribonucleoprotein A3): S14 down
- HNRNPU (heterogeneous nuclear ribonucleoprotein U): S4 down
- HSF1 (heat shock transcription factor 1): S363 down
- IRF2BPL (interferon regulatory factor 2 binding protein like): S659 down
- LMNA (lamin A/C): S22 down
- LRRFIP2 (LRR binding FLII interacting protein 2): S328 down
- MARCKSL1 (MARCKS like 1): S104 down
- MKI67 (marker of proliferation Ki-67): S584 down
- MPHOSPH8 (M-phase phosphoprotein 8): S51 down
- ORC2 (origin recognition complex subunit 2): T226 down
- PAICS (phosphoribosylaminoimidazole carboxylase and phosphoribosylaminoimidazolesuccinocarboxamide synthase): S27 down
- PCBP1 (poly(rC) binding protein 1): Y183 down
- PCM1 (pericentriolar material 1): S93 down
- PHF6 (PHD finger protein 6): S155 down
- PPHLN1 (periphilin 1): S172 down
- RB1 (RB transcriptional corepressor 1): S249 down
- RBM12B (RNA binding motif protein 12B): S254 down
- RPLP1 (ribosomal protein lateral stalk subunit P1): S101 down
- RPLP2 (ribosomal protein lateral stalk subunit P2): S102 down
- RPRD2 (regulation of nuclear pre-mRNA domain containing 2): T723 down
- RSF1 (remodeling and spacing factor 1): S570 down
- SEC61B (SEC61 translocon subunit beta): S17 down
- SETD2 (SET domain containing 2, histone lysine methyltransferase): T2056 down
- UBTF (upstream binding transcription factor): S389 down
- UNK (unk zinc finger): S240 down
- USP20 (ubiquitin specific peptidase 20): S413 down
- WASL (WASP like actin nucleation promoting factor): S430 down
- ZYX (zyxin): T270 down

Proteins with sites that go both ways (5):
- ZC3H18 (zinc finger CCCH-type containing 18): S534 down; S868 up
- MICAL3 (microtubule associated monooxygenase, calponin and LIM domain containing 3): S1649 down; S1221 up
- LMNB1 (lamin B1): S23 up; S391 up; S393 up; T5 down
- SRRM2 (serine/arginine repetitive matrix 2): T983 down; S2702 up
- MCM2 (minichromosome maintenance complex component 2): S27 down; S13 up

Signature: EPZ004777
